Gene set: TTF1
Species: Homo sapiens
Database: Harmonizome dataset CM4AI KOLF21J CRISPRi Gene Perturbation Atlas
Description: transcription termination factor, RNA polymerase I. This gene encodes a transcription termination factor that is localized to the nucleolus and plays a critical role in ribosomal gene transcription. The encoded protein mediates the termination of RNA polymerase I transcription by binding to Sal box terminator elements downstream of pre-rRNA coding regions. Alternatively spliced transcript variants encoding multiple isoforms have been observed for this gene. This gene shares the symbol/alias 'TFF1' with another gene, NK2 homeobox 1, also known as thyroid transcription factor 1, which plays a role in the regulation of thyroid-specific gene expression. [provided by RefSeq, Apr 2011] (NCBI Entrez Gene Database, 7270)
Set type: gene perturbation
Association: gene-gene perturbation associations by differential expression of gene A following perturbation of gene B
Measurement: gene expression by RNA-seq

Increased expression (97):
LRP2 PRKAG2 TTC8 DRC2 POMT1 RNF141 GEMIN4 GABRR3 ANGEL1 ACTN3 ZNF107 MMP23B TCAIM ROGDI NT5M RASSF1 AGBL2 ZNF318 ALG11 ITIH5 IFT122 ASGR1 TSHZ3 MYO1C KIF2C
FAM89B TLCD3A GPAT4 ZNF664 ALDOC NUP205 CDK5 TMEM200A MTMR1 TOR3A ANXA11 ERVMER34-1 TMEM59L MLH3 ST14 MEF2D TSC22D3 PGAP4 ZNF133 UBXN11 STK16 IFT56 NOX4 NODAL CHST12
POLR3C SLC37A1 RNASEH2A TMEFF2 UVSSA ZNF333 GPC1 DHRS12 PHLDA2 HECW2 FKBP15 TST TPK1 SH2D3A RIC8A RAPGEF4 TRIM25 CHAC2 TTYH1 COL28A1 CUZD1 ZNF512 INAVA DOCK2 RASGRP2
EPM2A HIC2 TBCE PCNX1 ARNT2 PIGBOS1 STK17A WHR1 STK11 PDP1 ACAT2 ZC3H18 SHISAL2B TMX3 OLFM1 SMCR8 CA5B SIPA1L2 IL17RD NEURL1B KCNMB2 NCSTN

Decreased expression (137):
- EXOSC10 (exosome component 10)
- CISD1 (CDGSH iron sulfur domain 1)
- METTL3 (methyltransferase 3, N6-adenosine-methyltransferase complex catalytic subunit)
- ZFP42 (ZFP42 zinc finger protein)
- TRIP10 (thyroid hormone receptor interactor 10)
- TMEM51 (transmembrane protein 51)
- CEP250 (centrosomal protein 250)
- SAP30BP (SAP30 binding protein)
- PREP (prolyl endopeptidase)
- MKKS (MKKS centrosomal shuttling protein)
- CCDC141 (coiled-coil domain containing 141)
- GXYLT1 (glucoside xylosyltransferase 1)
- SRA1 (steroid receptor RNA activator 1)
- P4HB (prolyl 4-hydroxylase subunit beta)
- SLC39A3 (solute carrier family 39 member 3)
- MOB1A (MOB kinase activator 1A)
- AKT2 (AKT serine/threonine kinase 2)
- ELAPOR2 (endosome-lysosome associated apoptosis and autophagy regulator family member 2)
- SPRED2 (sprouty related EVH1 domain containing 2)
- PALS1 (protein associated with LIN7 1, MAGUK p55 family member)
- TEDC2 (tubulin epsilon and delta complex 2)
- ANAPC5 (anaphase promoting complex subunit 5)
- UGT3A2 (UDP glycosyltransferase family 3 member A2)
- NAAA (N-acylethanolamine acid amidase)
- LRATD2 (LRAT domain containing 2)
- COQ10A (coenzyme Q10A)
- RELL2 (RELT like 2)
- MEGF6 (multiple EGF like domains 6)
- ZNF586 (zinc finger protein 586)
- EIF2AK3 (eukaryotic translation initiation factor 2 alpha kinase 3)
- BCAR1 (BCAR1 scaffold protein, Cas family member)
- GSKIP (GSK3B interacting protein)
- MMP25 (matrix metallopeptidase 25)
- DDX28 (DEAD-box helicase 28)
- ADAT2 (adenosine deaminase tRNA specific 2)
- NUDT14 (nudix hydrolase 14)
- RAB26 (RAB26, member RAS oncogene family)
- ANKS3 (ankyrin repeat and sterile alpha motif domain containing 3)
- SIRT5 (sirtuin 5)
- LBH (LBH regulator of Wnt signaling pathway)
- PHKG2 (phosphorylase kinase catalytic subunit gamma 2)
- CBLC (Cbl proto-oncogene C)
- NRBF2 (nuclear receptor binding factor 2)
- MTERF3 (mitochondrial transcription termination factor 3)
- ZDHHC5 (zDHHC palmitoyltransferase 5)
- TAS2R4 (taste 2 receptor member 4)
- RAB11B (RAB11B, member RAS oncogene family)
- ZSCAN32 (zinc finger and SCAN domain containing 32)
- COMMD5 (COMM domain containing 5)
- HS1BP3 (HCLS1 binding protein 3)
- BKGD (beta-keto-L-gulonate decarboxylase)
- SYNGAP1 (synaptic Ras GTPase activating protein 1)
- NCKIPSD (NCK interacting protein with SH3 domain)
- STAT2 (signal transducer and activator of transcription 2)
- MRM2 (mitochondrial rRNA methyltransferase 2)
- POGLUT3 (protein O-glucosyltransferase 3)
- PIERCE1 (piercer of microtubule wall 1)
- ZNG1A (Zn regulated GTPase metalloprotein activator 1A)
- FHIP2A (FHF complex subunit HOOK interacting protein 2A)
- ASB1 (ankyrin repeat and SOCS box containing 1)
- RBMS2 (RNA binding motif single stranded interacting protein 2)
- PNPLA4 (patatin like domain 4, phospholipase and triacylglycerol lipase)
- ZBTB11 (zinc finger and BTB domain containing 11)
- MAF (MAF bZIP transcription factor)
- HMCN1 (hemicentin 1)
- DEPDC5 (DEP domain containing 5, GATOR1 subcomplex subunit)
- GPN2 (GPN-loop GTPase 2)
- CAPRIN2 (caprin family member 2)
- TATDN3 (TatD DNase domain containing 3)
- GSTK1 (glutathione S-transferase kappa 1)
- OSGEP (O-sialoglycoprotein endopeptidase)
- PPM1D (protein phosphatase, Mg2+/Mn2+ dependent 1D)
- PTS (6-pyruvoyltetrahydropterin synthase)
- DDX18 (DEAD-box helicase 18)
- RLIG1 (RNA 5'-phosphate and 3'-OH ligase 1)
- TERF2 (telomeric repeat binding factor 2)
- LPAR1 (lysophosphatidic acid receptor 1)
- FAM219B (family with sequence similarity 219 member B)
- CHSY3 (chondroitin sulfate synthase 3)
- PHF7 (PHD finger protein 7)
- SARM1 (sterile alpha and TIR motif containing 1)
- SLAIN1 (SLAIN family member 1)
- CD55 (CD55 molecule (Cromer blood group))
- FAM20B (FAM20B glycosaminoglycan xylosylkinase)
- NIPAL1 (NIPA like domain containing 1)
- CDK11B (cyclin dependent kinase 11B)
- SCRN2 (secernin 2)
- RBCK1 (RANBP2-type and C3HC4-type zinc finger containing 1)
- KIF9 (kinesin family member 9)
- FHL1 (four and a half LIM domains 1)
- DENND1B (DENN domain containing 1B)
- INF2 (inverted formin 2)
- FTCDNL1 (formiminotransferase cyclodeaminase N-terminal like)
- TMEM164 (transmembrane protein 164)
- FBXO10 (F-box protein 10)
- DAGLB (diacylglycerol lipase beta)
- RASA3 (RAS p21 protein activator 3)
- FECH (ferrochelatase)
- QPCT (glutaminyl-peptide cyclotransferase)
- CYTH1 (cytohesin 1)
- CYTH2 (cytohesin 2)
- FANCE (FA complementation group E)
- DCTN5 (dynactin subunit 5)
- USP36 (ubiquitin specific peptidase 36)
- PRR36 (proline rich 36)
- RAD51C (RAD51 paralog C)
- CEBPG (CCAAT enhancer binding protein gamma)
- GALNT12 (polypeptide N-acetylgalactosaminyltransferase 12)
- FAM114A1 (family with sequence similarity 114 member A1)
- TBXAS1 (thromboxane A synthase 1)
- TSC1 (TSC complex subunit 1)
- DCAF10 (DDB1 and CUL4 associated factor 10)
- TMEM80 (transmembrane protein 80)
- ARL4D (ARF like GTPase 4D)
- ACAD9 (acyl-CoA dehydrogenase family member 9)
- POLR1E (RNA polymerase I subunit E)
- SETD6 (SET domain containing 6, protein lysine methyltransferase)
- PITRM1 (pitrilysin metallopeptidase 1)
- BLOC1S5 (biogenesis of lysosomal organelles complex 1 subunit 5)
- CENPT (centromere protein T)
- SHMT1 (serine hydroxymethyltransferase 1)
- DNAH11 (dynein axonemal heavy chain 11)
- MALT1 (MALT1 paracaspase)
- ZC3H13 (zinc finger CCCH-type containing 13)
- FYCO1 (FYVE and coiled-coil domain autophagy adaptor 1)
- BFAR (bifunctional apoptosis regulator)
- ALAS1 (5'-aminolevulinate synthase 1)
- ACBD7 (acyl-CoA binding domain containing 7)
- RNF19A (ring finger protein 19A, RBR E3 ubiquitin protein ligase)
- CCDC8 (coiled-coil domain containing 8 subunit of 3M complex)
- UGT3A1 (UDP glycosyltransferase family 3 member A1)
- EIF4ENIF1 (eukaryotic translation initiation factor 4E nuclear import factor 1)
- ABHD8 (abhydrolase domain containing 8)
- GDPD1 (glycerophosphodiester phosphodiesterase domain containing 1)
- HIPK2 (homeodomain interacting protein kinase 2)
- PIEZO1 (piezo type mechanosensitive ion channel component 1 (Er blood group))
- NGDN (neuroguidin)
